Organism: Homo sapiens
Source: CM4AI KOLF21J CRISPRi Gene Perturbation Atlas, Harmonizome

Up-regulated genes (198):
ACE2 ACKR1 ACY3 ADGRE3 ADH1B AGR3 ALOX15B ANKS4B AQP10 ARL14EPL ASTL ATAD2 ATAT1 BCAS1 BEND2 BFSP2 BSX C11orf87 C13orf46 C20orf204 C3orf49 CAPN9 CCDC163 CCDC34 CCN6
CD19 CDH10 CDHR5 CEACAM16 CELA3B CERS3 CERS5 CFAP184 CGB7 CHI3L2 CHRM4 CIMAP1B CINP CKM CLCNKB CLEC3A CLIP4 COA6 COBLL1 COX6A2 CPSF4L CSAG1 CSNK2A3 CXorf65 CYP2E1
DEFB108B DEFB136 DERPC DNAH14 DYNAP DYTN EGFLAM EHF EIF2AK1 EIF4E ERVV-2 FANCG FGF13 FGR FNTA FSCN2 FUT6 G6PD GALNTL5 GATA1 GFI1 GH1 GK3 GPR150 GPR20
GPR26 GUCA1A GUCY2D GYPB H4C12 HCK HCRTR1 HIGD1C HLA-C HLA-DQB2 HORMAD1 HTR6 IFI35 IFITM10 IGF2 IL9R INSIG1 ISM2 KASH5 KAZALD1 KCNK4 KPNA1 LGALS14 LIPC LNX2
LPA LTB MAEL MAGEB17 MAP1A MEIKIN MISP MUCL1 MYEOV NEIL3 NFE2L2 NIM1K NLRP10 NLRP3 NLRP5 NPAP1 NPHS2 NRN1 NRROS NRSN1 NUP58 OPRK1 OPTC OR10A2 OR1C1
P2RY13 PADI4 PALMD PCDHGC5 PF4V1 PITX2 PIWIL1 PLA2G5 POLE PON1 POU4F1 PPARD PRR22 PRSS36 PSKH2 PSMA8 PTTG2 QSOX1 RAB41 RASGRP1 RPS27 SCN10A SCNN1G SDR42E2 SERPINA10
SERPINB5 SHCBP1L SHISA8 SIRPG SLC1A2 SLC22A10 SLC22A14 SLC25A1 SLC6A20 SLITRK6 SLX1A SMIM45 SPATA18 SPINK13 SPINK4 SPNS3 SST STOML3 STRA8 STRC STRIT1 SULT2A1 SVOP SYCP2 SYT5
TBC1D10B TBC1D26 TEX101 TEX46 TEX48 THSD8 TMEM176A TMEM52B TNFSF10 TNR TOMM20L TRIML1 TRPV5 TSPAN4 TXLNB TYROBP UBQLNL VAX2 VCAM1 VEGFB WDR38 ZAP70 ZNF284

Silenced gene: SNTA1
